Organism: Homo sapiens
Source: Enrichr library LINCS L1000 Chem Pert Consensus Sigs
Set type: genes differentially expressed after treatment with a drug or compound
Resource: https://maayanlab.cloud/sigcom-lincs/#/Download

Up-regulated or higher (242):
HSPA14, GUCY1A1, EBP, RBP4, RPA3, ACD, PLIN1, CD200, EIF1AY, EREG, PNN, NPTX2, POLG2, BANP, NOL11, BEX1, NXT1, TSPAN12, NUP93, PTTG1, CCDC85B, FSTL1, ID1, GTF3A, CDKN2C,
CCND1, PDSS1, HAUS2, FAM216A, SRSF6, DTYMK, UTP14A, CCK, CCND2, ANXA10, UTP6, GBP1, TIPIN, EXOSC10, GJA1, DCT, ACP6, PBX3, HNRNPD, NOC3L, DDX50, RUVBL1, PARPBP, PFAS, TWNK,
RFX5, SEPHS1, HNRNPM, SCG3, ZNF721, TGFB3, PMVK, ACADM, HMMR, NANOG, GINS1, NBN, LCMT2, PTN, LAGE3, ADIRF, KHDRBS3, SRSF7, VDAC3, NUP107, SUV39H1, PODXL, CDC7, SHLD2, DNMT3B,
ABAT, SRPX, PBX1, ZBTB20, ZNF160, MTHFD1, PDE8B, ADD3, PHF10, PRKAR2B, TFF2, LPL, L1TD1, COPS4, PPIF, CIDEA, RFC5, TRIM24, ANGPTL2, IFRD2, EIF4EBP2, TARP, MRPL20, GATM, HHEX,
PPIH, ERLIN2, PPP1R14B, HMGN4, CAD, CIAPIN1, LYPLA1, CEBPD, G0S2, HERC5, DHRS2, TIMM13, HNRNPH1, RPS4Y1, DCX, TIMP4, ZWILCH, DBF4, CTSO, IMPDH2, ID4, DNAJC8, WDR3, ENOPH1, SRPX2,
CPE, YME1L1, EIF5A, DHX15, HMG20B, HMBS, ASCL1, ABHD11, RNF167, BCHE, URB2, CILP, MAT2A, KCNJ16, LIN28A, PRR11, PJA1, PLEK, NPIPB3, PRIM1, SOX9, TUBG1, SYNCRIP, ACAT2, EFHD2,
NCAPD3, MRTO4, PEX10, SRM, POU5F1B, EXOSC4, PLK1, RGS1, TWIST1, PEX3, CCL4, POLR3G, RAB5IF, MAPT, CBX3, GNL3, VRK1, FBXW12, NOLC1, ABHD17A, CD69, SHQ1, MCM7, PSMB9, GLDC,
ATP8B1, LRRC17, AURKA, MRPL3, ENPP1, POLB, RIDA, FABP5, HADH, ACKR3, PAK1IP1, IL1B, DNAJA3, SLC14A1, HSD11B1, DHODH, PF4, ETV1, TFDP1, POLE2, PDZK1, PPBP, SAMSN1, PAN2, GEMIN4,
GAS1, CST6, DPPA4, NUDT11, ADH5, NDN, CRYBG1, CUX2, EPHA4, GAL, MMD, ALDH3B2, IRAK1, NAP1L3, POLR2B, CDCA4, SALL2, KCNN2, PRDX2, TIMM10, UBE2E3, MRPS16, TARDBP, TNFAIP6, FGF18,
KIAA0753, SLIRP, STEAP1, GPX1, CHRDL1, ICAM3, DKC1, NPY1R, DDX39A, RAP1GAP2, SUB1, MARCKS, TYRP1, TAP1, TFF1, CD36, FERMT1

Down-regulated or lower (245):
PCK2, ALDH1A1, LEF1, RGCC, SLC1A5, GSTP1, IL32, BTG1, PLD3, CFTR, HERPUD1, CD55, HYOU1, AKAP9, P4HA2, HSPA4, HMOX1, CCPG1, DAB2, SCGB1D2, RAB3GAP1, CLIC5, LRRC8D, LGALS8, POU2AF1,
DMBT1, TPD52L1, ZKSCAN1, IRF6, BPIFA1, PLEKHB1, CLCN3, ISG20, TMEM268, SELENBP1, SLIT2, SLC31A2, TUFT1, KRT15, CASP7, SEC62, OLFM4, PMP22, PRAME, IGFBP2, NEFM, AKR1B10, VEGFA, CLCA4, TPPP3,
SLC7A5, UFM1, DRC9, ZMAT3, CUX1, TSPAN7, GABRP, FOLR1, SECISBP2L, PERP, LRP10, CAPN2, AKR1C2, SFTPD, PEG10, NPC1, ENTPD4, SLC1A4, TRIM2, FOSL2, TXNL4B, MFAP5, TRIB3, EMP1, MLLT11,
AHCYL2, MLXIP, TLK2, IPO13, DNAJB9, ELP1, BLNK, ATF4, MVP, NFE2L1, SCGB1A1, SLPI, DENND1B, WIPI1, IL6R, DRAM1, PIR, COCH, CYP1B1, HSPA6, CALB1, NUPR1, KRT6A, PRSS8, SERPINH1,
VLDLR, GPNMB, ENO2, WT1, NOS3, TACC1, ADM, LRP5, MYH9, BAG3, PPP1R15A, BRD4, SFTPB, SFTPC, ZFP36, GSTA1, PALMD, NCOA3, SEMA3C, C4BPA, ABHD3, SLC7A1, PIGR, FOXO1, HLA-DQA1,
NT5E, DNAJB2, FNDC3A, SIGLEC1, GCNT3, AKR1C3, DDIT4, ALDH3A1, WNK1, SERINC5, FUCA1, CCL19, SLC3A2, ASNS, UGDH, LBH, NDRG2, SLC35F2, C3, CALML4, CTH, RNASE1, SULT1A2, CYP1A1, FAM171A1,
ADH1B, KLHL24, GABARAPL1, CYBRD1, EEIG1, HSPH1, DSP, PRG2, AKR1C1, EDEM1, NEDD9, LTBP2, CCN2, GATA6, HSPA1A, CRYAB, IL6ST, SLC38A1, GCLC, TMPRSS2, MYO5A, C1RL, KRT81, CAPNS1, ARPP19,
GPRC5A, HSPG2, TXNRD1, GAB2, EFEMP1, ME1, FTH1, ABHD4, PSAT1, GADD45B, COL4A5, SULT1A1, HECA, CPM, JUP, TGFBI, RAB40B, NFATC3, DNAJB1, ADAMDEC1, CDK19, OPTN, LAMP3, ACSL4, ATF3,
SELENOP, STOM, NUCB2, CEBPG, HSPA2, AQP3, DDIT3, CEMIP, NDRG1, TGM2, RARRES1, EIF1, PAPSS2, TNFSF10, EPHX1, C1S, SORBS2, ARID5B, SIK1, YPEL5, SGK1, SCGB2A1, DST, SLC7A11, APOD,
GADD45A, ABCC1, MYO1D, VDR, IL18, RCAN1, ENPP2, CSRP1, OS9, SERTAD2, IGF2BP3, GNAS, SERPINA3, SH3YL1, NFASC, FGF9, MX1, AKR1B1, SLC25A4, MAPKAPK2

Set: Gossypin
